Set: Down-regulated Proteins In Striatum Of 10 Mon HD Q175 Mice Vs Q20 PXD006302
Species: Mus musculus
Database: Enrichr library HDSigDB Mouse 2021
Set type: gene signatures collected for Huntington's disease research
Resource: https://www.hdinhd.org/

Genes (281):
Aak1 Abhd12 Ace Actb Actn1 Actn2 Acvr1c Acvrl1 Acy1 Adcy5 Adcy9 Adora2a Agbl4 Agfg2 Akt1 Akt3 Aldh1a2 Ankrd63 Anks1b Ano3 Apoe Arhgap20 Arhgap25 Arhgap31 Arpp19
Arpp21 Asap1 Aspa Asph Ass1 Atp1a1 Atp2a2 Atp2b2 Baiap2 Bbs2 Bcr Bsg Cacna1c Cacna2d3 Cacnb2 Calcoco1 Camk2n1 Camk4 Camkk1 Camkk2 Camkv Cap1 Cbr3 Cdk17 Cgref1
Chrm4 Cit Clint1 Clu Coch Coro2b Cpne5 Cracdl Crocc Cryab Csmd1 Ctc1 Cuedc2 Cyfip2 Cyld Dab2ip Dagla Dgkb Dgki Dglucy Dlg2 Dlg4 Dlgap2 Dlgap3 Dnaja2
Dnaja4 Dnajb1 Dnajc7 Doc2a Drd1 Ephb3 Ephx1 Erc2 Etnppl Farp1 Fbxl16 Fggy Foxo1 Foxp1 Fus Gabra4 Gfra2 Glul Gmpr Gnb5 Gpalpp1 Gpcpd1 Gpm6b Gpr158 Gria3
Grid1 Grm2 Grm3 Grm5 Hecw2 Hmbs Homer1 Hpca Hpcal1 Htra1 Htt Il33 Impdh1 Inf2 Inpp4a Inpp5j Iqgap2 Itih3 Itpka Itpr1 Jcad Kalrn Kcnip2 Kcnj4 Kctd16
Kyat3 Lingo1 Lmo7 Lpcat4 Lrrc10b Lzts3 Mast3 Me2 Mink1 Mlf2 Mlip Mlycd Mtus2 Myl4 Nat14 Ncald Necab2 Neto2 Ngef Ngfr Nit2 Nlrx1 Nmnat3 Npl Nptx1
Nptxr Nrn1 Ntrk3 Olfm2 Osbpl8 Padi2 Pars2 Pcp4 Pde10a Pde1b Pde2a Pde4a Pde7b Pde8b Pdpk1 Penk Pgam2 Phactr1 Phf14 Phyhip Pitpnb Pitpnm2 Pitpnm3 Plcb1 Pltp
Pnisr Por Ppp1ca Ppp1r16b Ppp1r1a Ppp1r1b Ppp1r9a Ppp3ca Ppp4c Ppp4r4 Prkca Prkcb Prkce Prr36 Prrc2c Prrt3 Ptk2b Ptpn5 Ptprs Qdpr Qrich1 Rab1a Rab3d Rabep2 Rap1gap
Rasd2 Rasgrp2 Rbfox1 Rbm25 Rcn1 Rem2 Rgs14 Rgs20 Rgs7bp Rgs9 Rims1 Rin1 Rnf216 Rph3a Rps6ka4 Rragd Rtn4r Ryr3 Scn2b Scn4b Scrn3 Sec14l1 Sec14l3 Sema7a Serinc5
Sgta Sgtb Sh2d5 Sh3rf2 Shank3 Shb Slc12a6 Slc24a2 Slc30a3 Slc8a3 Slmap Smap2 Smurf1 Snx25 Sorbs1 Sorbs2 Sorcs2 Sorcs3 Spag5 Sparcl1 Spata13 Spata2l Speg Spon1 Sptbn2
Srr Stac2 Stoml2 Strn Syngap1 Synpo Synpo2 Tanc2 Tbc1d10a Tbc1d4 Them6 Thsd7a Tiam2 Tlnrd1 Tmem132b Tmod1 Tnfaip8l1 Tor1aip2 Tpp1 Trerf1 Trim46 Trmu Ttpal Tubgcp4 Twf2
Ubxn2b Unc13a Vip Wipf3 Yod1 Zfp957
